Gene set: Methyl aminolevulinate (hydrochloride)_HepG2/C3A
Species: Homo sapiens
Database: Harmonizome dataset Tahoe Therapeutics Tahoe 100M Perturbation Atlas
Description: Methyl aminolevulinate (hydrochloride) perturbation in HepG2/C3A cell line (Tahoe Therapeutics)
Set type: drug perturbation
Association: gene-drug perturbation associations by differential expression of gene following drug perturbation
Measurement: gene expression by RNA-seq

Increased expression (100):
- APOB (apolipoprotein B)
- ERRFI1 (ERBB receptor feedback inhibitor 1)
- FN1 (fibronectin 1)
- SERPINE1 (serpin family E member 1)
- C3 (complement C3)
- PLCB1 (phospholipase C beta 1)
- ELL2 (elongation factor for RNA polymerase II 2)
- TRIM26 (tripartite motif containing 26)
- TF (transferrin)
- GPAM (glycerol-3-phosphate acyltransferase, mitochondrial)
- MYH9 (myosin heavy chain 9)
- DSPP (dentin sialophosphoprotein)
- ITGB1 (integrin subunit beta 1)
- A2M (alpha-2-macroglobulin)
- FNDC3B (fibronectin type III domain containing 3B)
- SPTBN1 (spectrin beta, non-erythrocytic 1)
- SERPINA1 (serpin family A member 1)
- VCL (vinculin)
- RERE (arginine-glutamic acid dipeptide repeats)
- MALT1 (MALT1 paracaspase)
- MAP4K4 (mitogen-activated protein kinase kinase kinase kinase 4)
- SAMD4A (sterile alpha motif domain containing 4A)
- GPC3 (glypican 3)
- PABPC1 (poly(A) binding protein cytoplasmic 1)
- VEGFA (vascular endothelial growth factor A)
- VMP1 (vacuole membrane protein 1)
- AFDN (afadin, adherens junction formation factor)
- LRMDA (leucine rich melanocyte differentiation associated)
- ITGAV (integrin subunit alpha V)
- VPS54 (VPS54 subunit of GARP complex)
- ACSL4 (acyl-CoA synthetase long chain family member 4)
- IGFBP1 (insulin like growth factor binding protein 1)
- TNFSF14 (TNF superfamily member 14)
- MRTFA (myocardin related transcription factor A)
- ARHGAP9 (Rho GTPase activating protein 9)
- APOE (apolipoprotein E)
- MDM2 (MDM2 proto-oncogene)
- SMAD3 (SMAD family member 3)
- EEF2 (eukaryotic translation elongation factor 2)
- HIF1A (hypoxia inducible factor 1 subunit alpha)
- JMJD1C (jumonji domain containing 1C)
- ACSL3 (acyl-CoA synthetase long chain family member 3)
- RALGAPA2 (Ral GTPase activating protein catalytic subunit alpha 2)
- ABCA5 (ATP binding cassette subfamily A member 5)
- STAU1 (staufen double-stranded RNA binding protein 1)
- EIF3A (eukaryotic translation initiation factor 3 subunit A)
- LCOR (ligand dependent nuclear receptor corepressor)
- LRRTM4 (leucine rich repeat transmembrane neuronal 4)
- MATR3 (matrin 3)
- DDX5 (DEAD-box helicase 5)
- PTPRM (protein tyrosine phosphatase receptor type M)
- CTSB (cathepsin B)
- PEG3 (paternally expressed 3)
- TPT1 (tumor protein, translationally-controlled 1)
- RTN4 (reticulon 4)
- SPRED2 (sprouty related EVH1 domain containing 2)
- ENO1 (enolase 1)
- PAWR (pro-apoptotic WT1 regulator)
- EML4 (EMAP like 4)
- MACF1 (microtubule actin crosslinking factor 1)
- USP47 (ubiquitin specific peptidase 47)
- ITCH (itchy E3 ubiquitin protein ligase)
- SERINC1 (serine incorporator 1)
- ROBO1 (roundabout guidance receptor 1)
- ABTB3 (ankyrin repeat and BTB domain containing 3)
- KDM3A (lysine demethylase 3A)
- LRRC1 (leucine rich repeat containing 1)
- MAN1A1 (mannosidase alpha class 1A member 1)
- BCL2L1 (BCL2 like 1)
- KIAA1217 (KIAA1217)
- ACTR3 (actin related protein 3)
- EPB41L2 (erythrocyte membrane protein band 4.1 like 2)
- ITGA2 (integrin subunit alpha 2)
- PTMA (prothymosin alpha)
- RBM39 (RNA binding motif protein 39)
- APP (amyloid beta precursor protein)
- AFF4 (ALF transcription elongation factor 4)
- TOP1 (DNA topoisomerase I)
- FOXN3 (forkhead box N3)
- SORL1 (sortilin related receptor 1)
- TM9SF3 (transmembrane 9 superfamily member 3)
- SRRM2 (serine/arginine repetitive matrix 2)
- SHB (SH2 domain containing adaptor protein B)
- FOXO1 (forkhead box O1)
- DNAH17 (dynein axonemal heavy chain 17)
- MBNL1 (muscleblind like splicing regulator 1)
- MED13L (mediator complex subunit 13L)
- DLC1 (DLC1 Rho GTPase activating protein)
- YWHAE (tyrosine 3-monooxygenase/tryptophan 5-monooxygenase activation protein epsilon)
- RB1CC1 (RB1 inducible coiled-coil 1)
- PRRC2C (proline rich coiled-coil 2C)
- RAB1A (RAB1A, member RAS oncogene family)
- RHOA (ras homolog family member A)
- PRKDC (protein kinase, DNA-activated, catalytic subunit)
- MNAT1 (MNAT1 component of CDK activating kinase)
- MED13 (mediator complex subunit 13)
- WDFY2 (WD repeat and FYVE domain containing 2)
- PLAC8 (placenta associated 8)
- HNRNPA2B1 (heterogeneous nuclear ribonucleoprotein A2/B1)
- OSMR (oncostatin M receptor)

Decreased expression (100):
- IGF2 (insulin like growth factor 2)
- AKAP12 (A-kinase anchoring protein 12)
- HMGA1 (high mobility group AT-hook 1)
- PLIN2 (perilipin 2)
- RPS8 (ribosomal protein S8)
- GAPDH (glyceraldehyde-3-phosphate dehydrogenase)
- FRMD5 (FERM domain containing 5)
- AHSG (alpha 2-HS glycoprotein)
- GMDS (GDP-mannose 4,6-dehydratase)
- RPLP1 (ribosomal protein lateral stalk subunit P1)
- PDLIM5 (PDZ and LIM domain 5)
- RPLP0 (ribosomal protein lateral stalk subunit P0)
- MARCKS (myristoylated alanine rich protein kinase C substrate)
- LOC112694756 (uncharaterized LOC112694756)
- RPS6 (ribosomal protein S6)
- EHBP1 (EH domain binding protein 1)
- STK17A (serine/threonine kinase 17a)
- GK (glycerol kinase)
- TMEM123 (transmembrane protein 123)
- APOA2 (apolipoprotein A2)
- FAM135A (family with sequence similarity 135 member A)
- CCL20 (C-C motif chemokine ligand 20)
- RACK1 (receptor for activated C kinase 1)
- FOSB (FosB proto-oncogene, AP-1 transcription factor subunit)
- RPL39 (ribosomal protein L39)
- PHLDA1 (pleckstrin homology like domain family A member 1)
- RPL23 (ribosomal protein L23)
- ERO1A (endoplasmic reticulum oxidoreductase 1 alpha)
- TAF1D (TATA-box binding protein associated factor, RNA polymerase I subunit D)
- TMSB10 (thymosin beta 10)
- ZBTB20 (zinc finger and BTB domain containing 20)
- RPL12 (ribosomal protein L12)
- FBF1 (Fas binding factor 1)
- BIRC3 (baculoviral IAP repeat containing 3)
- RPS14 (ribosomal protein S14)
- EEF1G (eukaryotic translation elongation factor 1 gamma)
- RPS25 (ribosomal protein S25)
- GLRX (glutaredoxin)
- MTHFD1L (methylenetetrahydrofolate dehydrogenase (NADP+ dependent) 1 like)
- CMIP (c-Maf inducing protein)
- RPS24 (ribosomal protein S24)
- DOK6 (docking protein 6)
- NFKBIZ (NFKB inhibitor zeta)
- DUSP6 (dual specificity phosphatase 6)
- PERP (p53 apoptosis effector related to PMP22)
- NEDD9 (neural precursor cell expressed, developmentally down-regulated 9)
- RPL7 (ribosomal protein L7)
- MAPK6 (mitogen-activated protein kinase 6)
- RPL28 (ribosomal protein L28)
- MAP1LC3B (microtubule associated protein 1 light chain 3 beta)
- BSG (basigin (Ok blood group))
- P4HB (prolyl 4-hydroxylase subunit beta)
- NDRG1 (N-myc downstream regulated 1)
- P4HA1 (prolyl 4-hydroxylase subunit alpha 1)
- AKR1C1 (aldo-keto reductase family 1 member C1)
- RPS12 (ribosomal protein S12)
- IARS1 (isoleucyl-tRNA synthetase 1)
- RPL9 (ribosomal protein L9)
- DTNA (dystrobrevin alpha)
- ESYT2 (extended synaptotagmin 2)
- HLA-A (major histocompatibility complex, class I, A)
- GCLC (glutamate-cysteine ligase catalytic subunit)
- PTPRN2 (protein tyrosine phosphatase receptor type N2)
- ZHX2 (zinc fingers and homeoboxes 2)
- FOS (Fos proto-oncogene, AP-1 transcription factor subunit)
- KAT6B (lysine acetyltransferase 6B)
- MAP1B (microtubule associated protein 1B)
- RPL27A (ribosomal protein L27a)
- EEPD1 (endonuclease/exonuclease/phosphatase family domain containing 1)
- RPS19 (ribosomal protein S19)
- NFKBIA (NFKB inhibitor alpha)
- RPL17-C18orf32 (RPL17-C18orf32 readthrough)
- PFN1 (profilin 1)
- VKORC1 (vitamin K epoxide reductase complex subunit 1)
- SRGAP1 (SLIT-ROBO Rho GTPase activating protein 1)
- ARHGAP21 (Rho GTPase activating protein 21)
- SUPT3H (SPT3 homolog, SAGA and STAGA complex component)
- EGR1 (early growth response 1)
- PSMD7 (proteasome 26S subunit, non-ATPase 7)
- GOLGA4 (golgin A4)
- TAS2R14 (taste 2 receptor member 14)
- POTEF (POTE ankyrin domain family member F)
- ZFP36L1 (ZFP36 like 1 zinc finger CCCH-type)
- RPL4 (ribosomal protein L4)
- RPS27 (ribosomal protein S27)
- CHD7 (chromodomain helicase DNA binding protein 7)
- REL (REL proto-oncogene, NF-kB subunit)
- ITPR3 (inositol 1,4,5-trisphosphate receptor type 3)
- HM13 (histocompatibility minor 13)
- HOMER1 (homer scaffold protein 1)
- RPL8 (ribosomal protein L8)
- DYNLRB1 (dynein light chain roadblock-type 1)
- RFX3 (regulatory factor X3)
- NRP1 (neuropilin 1)
- SHTN1 (shootin 1)
- RPS23 (ribosomal protein S23)
- KLF10 (KLF transcription factor 10)
- LCORL (ligand dependent nuclear receptor corepressor like)
- KYNU (kynureninase)
- S100A6 (S100 calcium binding protein A6)
